# AB-40-HA80_0.01uM

Organism: Homo sapiens
Source: Harmonizome dataset NIBR DRUG-seq U2OS MoA Box Gene Expression Profiles
Set type: drug perturbation
Association: gene-drug perturbation associations by differential expression of gene following drug perturbation
Measurement: gene expression by RNA-seq

Dose=0.01uM, Metoclopramide, Dopamine Receptor Antagonists targeting DRD2 (Novartis, 4168)

Increased expression (8):
RPL32, MYL6, UBE2C, RPL31, SERP1, GULP1, RPLP2, KRT18

Decreased expression (1):
- UBLCP1 (ubiquitin like domain containing CTD phosphatase 1)

Link: https://pubchem.ncbi.nlm.nih.gov/compound/4168
